# CPC017 A549 6H-BRD-K71726959-10.0

Organism: Homo sapiens
Source: Enrichr library LINCS L1000 Chem Pert
Set type: genes differentially expressed after treatment with a drug or compound
Resource: https://clue.io/

Up-regulated or higher (70):
DUSP6, TBC1D1, PCBD1, BAG3, ATP2A3, CTSL, PCNA, COPS8, MAP2K2, ZZZ3, IGHMBP2, IGHM, CXCR5, TBC1D9B, ITGB1BP1, ITGA2B, CCND2, ARHGEF18, ZNF492, CEP76, COPS7B, ARF6, FAH, PRAF2, DCAF6,
NR4A2, TANC2, IFT81, MT1G, PGAM1, CFAP68, CEP57, ZNF84, ZNF839, DCAF11, KCNA2, ZZEF1, ALG12, PTMA, ADGRG1, ART3, KRT4, IDUA, CLEC1B, COCH, ZNF93, RPS6KB1, PPP1CA, PHKA1, NRP1,
NCR3, DLEC1, INTS9, UBR7, DBI, PRPF4, RTN3, DIPK2B, APEH, CA3, TALDO1, MEIS3P1, NBR1, POLR1HASP, DTNA, CD52, POLR2I, HAVCR1, HTR5A, PWP1

Down-regulated or lower (63):
AAK1, ABCC3, ACADL, ACTL7B, ADCY2, ADGRB3, AKT3, ALDH6A1, AMPD1, AMPD2, AP3S2, APOE, B4GALT7, BLK, BLOC1S1, BRD3, C2CD2, C6orf62, CCHCR1, CCL5, CCNL2, CD55, CDC14B, CDC42, CEP135,
CORO1A, CXCR3, DKC1, DNAH17, DNAJC4, DNTTIP2, DOCK6, EGOT, EHMT1, EIF4B, EPB41L2, FBXO28, FGFR2, FMO2, GAPDH, GDI2, GHITM, GLP2R, GTF2E2, HCG4B, HEY1, HLA-DRA, HMBS, IFNA2, KIF2C,
MAGEB2, MELK, MTERF3, OXCT1, PGRMC1, RAB11FIP2, REX1BD, RNASEH2A, RNH1, SEC61A2, SLC29A1, SNTB2, STX1A
